Insulin_mouse_Kidney_GDS4839_ligand:164
Mus musculus, Enrichr library Ligand Perturbations from GEO

Study: GDS4839
Set type: genes differentially expressed after treatment with a ligand
Resource: http://www.ncbi.nlm.nih.gov/geo/

Up-regulated or higher (344):
Rps29, Il1r2, Nlrp3, Acod1, Gm2192, Serpina1d, Arg1, Prcp, Aldh1a1, Rps7, Rps24, Rny1, Snora75, Akr1b7, Mtarc1, Ube2l6, Gda, Ccl3, Vaultrc5, Gm8580, Tyrobp, Rpl8, H3c11, Mc2r, Igkv4-80,
Cyp27b1, Rps4x, Acaa1b, Hsd3b2, Nfkbiz, Rps19, Defb29, Clec4d, Hacl1, Rpl11, Ighv1-26, Ear2, Ang, Snora30, Iglc3, Tmem178, Snora44, Rpl26, Rps27a, BC005685, Gc, Lcn2, Krtcap2, Rps23, Pf4,
Plac8, H3c2, Pex11a, Cyp24a1, Cyp4a12a, Itgam, Gm3579, LOC435333, Gm5148, Rpl36a, Rpl10a, Cxcl3, Rack1, Lrg1, Ms4a6c, Rpl37, Tbc1d8, Slc22a12, Acot3, B930036N10Rik, Asb11, Igkv6-15, Rorc, Rplp0, Acot2,
Serpina3f, Ptgs2, Ifi44l, Piga, Aoc1, Serpina6, Rplp1, Cxcr2, Rpl24, Ighv1-72, Igkv10-96, Eci1, Wfdc2, Ms4a1, Mab21l3, Vnn1, Chchd1, Mir682, Igkv4-59, Havcr1, Acat3, Ephx1, Clca1, Igkv6-20, Cmtm4,
Fgg, Ccl6, Fabp1, Clca2, Dcdc2a, Snord49b, Apoe, Timp1, Cd79b, Cdkn1a, Igk-V1, Alas2, Mela, H3c6, Acadl, Ms4a4a, Serpina1c, Igkv4-55, Gabrp, Rpsa, Igkv8-19, Aqp6, Ighv14-2, BC018473, H3c3,
Gm21953, Mmp7, Coro2a, Igkv1-117, Ighm, Rps26, H3c13, Igkv4-68, Pigr, Mgst1, Il1b, Myc, Gm3893, Ccl8, Lilrb4a, Casp4, Snora74a, Rps14, Jchain, Epb42, Asns, 4930578G10Rik, A530064D06RIK, Rs5-8s1, Snca,
Snord3a, Adgrg2, Krt20, Ctss, Saa3, Mir703, Gdap10, Tmsb10, Obp2a, IL1F9, Acox2, Sephs2, Rps16-ps2, LOC100504608, Susd1, Star, Eif3e, Rps27rt, Snora69, Ahsp, Ca9, Acot1, Igkc, Gadd45b, Hnf4aos,
S100a8, Snord15b, Rbm11, Adgrf1, Snora33, Gbp2b, Gria3, Il1rn, Il1a, Fkbp5, Ear12, Igkj1, Snora61, 4933409K07Rik, Xpnpep2, Bpgm, Tent5c, Igkv6-23, Mogat1, Lyz1, Rnu2-10, Mrgpra2a, Hmgcs2, H3c10, Cyp21a1,
Scarna17, Ucp2, Hba-a1, Ace2, Clec4e, Mir10a, Isg20, Cirbp, Gm10768, Plek, Rbm3, Rps20, D17H6S56E-5, Hcar2, Rps28, Nat8, Nqo1, Cd52, Fitm1, Pdk4, Atp5mg, Igkv1-135, Zfas1, Rps5, Gadd45a,
Blvrb, Adh1, V165-D-J-C mu, Prg4, Gm3892, Serpina3n, Dpys, Slc7a11, Susd3, Igkv8-30, Igkv9-120, Npy6r, Rps3, Ccl9, Cd68, Klk1b22, Aldh1a7, Lilrb4b, Angptl4, Nfil3, Snord3b4, Rprl1, Igkv4-91, Reep6, Rarres2,
Mthfd2, H2-DMb2, Rps15a, Tst, Gypa, Npy, Cyp4a14, Pilra, Slfn4, Rprl3, Cry1, Slc25a20, Ces1e, Cbr3, Retnlg, Clic6, Snora24, Slc16a1, Gm6402, Sema3c, Igk-V28, Ube2o, Cyp11a1, Cox7a2l, Rpl7,
Cd44, Slc34a2, Ppbp, Gadd45g, Klk1b7-ps, Slamf6, Rps18, Psat1, Eef1b2, Fpr1, Snord118, Rpl23a, Cd79a, Snora31, Cxcl13, Ighg3, Slco1a8, Cox6b2, Rps3a1, Snora70, Mreg, Cyp11b1, Serpina1b, H2-Aa, Adamts15,
Nat8f5, S100a9, Ca4, C3ar1, LOC637260, Rps8, Ear10, Bex1, Gm5779, Cxcl2, Snora20, C3, Cox4i1, Slc7a13, Akr1b8, Rps9, Cyp4a12b, Ms4a6d, Lyz2, Abcb1b, Rpl13, Gm15772, Cyp2d22, Cd53, Snhg17,
Slc22a28, Cd14, Rpl5, G0s2, Cyp2j13, Hp, Igha, Rpl27a, Rps12, Gm4832, Rnu12, Mgst3, Ighv3-6, Plaat3, Hsd3b1, Apoc2, Cyp4f18, Sem1, Epo

Down-regulated or lower (256):
Akap19, Lrmda, 2410024N13Rik, Armh4, 9030619P08Rik, AA388235, Aadac, Abca1, Abi3bp, Abitram, Ace, Acsm1, Acta2, Adamts5, Adgrl4, Adipoq, Akr1c14, Akr1c18, Alb, Angpt2, Angptl3, Apob, Apobec2, Aqp4, Atp4a,
Atp8b4, B4galt6, B930095G15Rik, BC023105, BC067074, Bcat1, Bhmt, Bhmt2, C1qtnf3, C8a, Calb1, Ca5b, Ccdc152, Ccdc170, Ccl28, Cd36, Cd55, Cd59b, Cdc42ep3, Ceacam1, Ceacam2, Cetn4, Chrdl1, Chrna4, Ciart,
Clec2h, Cnn1, Corin, Cox8b, Cpb2, Cpq, Csf1r, Cxcl14, Cyp2d12, Cyp4f14, Cyp51, Cysltr2, D3Ertd751e, D630023F18Rik, D630029K05Rik, Dbp, Dio1, Dpp4, Dpp7, Dpt, Eci3, Ecm2, Ect2, Ehd3, Elovl6,
Emcn, Esm1, Etv1, Etv5, F13b, F5, F8, Fa2h, Fabp7, Fam107a, Fasn, Fbxl21, Fgf1, Gbp11, Gbp3, Gbp4, Gfra1, Ggct, Gls, H2-T27, Catspere2, Gm5820, Gys2, H1f2, H2-T23,
H2ac6, Hdc, Herc6, Hhatl, H3c15, Hmgn5, Hpgd, Hsd17b14, Ifit3b, Ifi203, Ifi44, Ifit1, Ifit2, Ifit3, Ifitm3, Igf2, Inpp5j, Itga8, Itih5, Kap, Kbtbd7, Kcnj13, Kif23, Klhl24, Klk1b11,
Kyat3, Lama2, Lclat1, Lipo1, LOC100048884, Lrrc8b, Lsm8, Ly96, Map3k7cl, Mccc1, Mcts1, Mep1b, Mir301b, Mir32, Mirlet7c-1, Mme, Mmut, Mup2, Mup20, Mup4, Mup6, Mup7, Naaladl1, Nabp1, Ncam2,
Nceh1, Negr1, Nfu1, Nipal2, Nphs2, Npr2, Npy1r, Nr1d1, Nudt10, Nudt11, Ogn, Oxct1, P2ry2, Pcolce2, Pcsk6, Pdk3, Pgm5, Phyhip, Pla2g5, Pld1, Plppr4, Ppic, Prkag3, Prlr, Proc,
Pvalb, Ifi213, Rasgrp3, Rbp4, Retn, Rhobtb2, Rtp4, Sap30, Satb2, Scd1, Scgb1c1, Sec14l3, Sectm1b, Serpina1f, Sfrp1, Shroom4, Slc16a14, Slc17a2, Slc18a1, Slc22a14, Slc22a19, Slc22a26, Slc22a29, Slc22a4, Slc22a7,
Mup1, Slc26a4, Slc26a6, Slc2a12, Slc2a5, Slc5a6, Slc6a15, Slc8a1, Slc9a2, Slc9a8, Slco1a4, Slfn5, Slitrk6, Smcp, Snai2, Sncg, Speer8-ps1, Srpx2, St8sia1, Ston1, Stxbp5l, Sucla2, Sycn, Syt17, Tc2n,
Tceal1, Tgtp1, Thrsp, Tm4sf1, Tmem178b, Tmem184c, Tmem207, Tmem254, Tmem260, Tnc, Trappc2, Trim12a, Trim13, Trim30d, Trpm6, Ttr, Txnrd3, Ucp1, Ugt3a1, Uprt, Urah, Vamp7, Vcan, Vmn1r18, Vmn1r19,
Vmn1r20, Vmn1r34, Vstm2a, Wfdc16, Xylt1, Zfp697
